AT-406
Homo sapiens, Enrichr library LINCS L1000 Chem Pert Consensus Sigs

Set type: genes differentially expressed after treatment with a drug or compound
Resource: https://maayanlab.cloud/sigcom-lincs/#/Download

Up-regulated or higher (248):
ACSL1 ACTN1 ADAM12 ADAM19 ADGRA3 ADORA2B AFG2B ALDH1A3 ALDH3B2 ALOX5 ANO1 ANXA3 ANXA6 ARPC1B ATAD2 ATP10B AZGP1 BCL3 BIRC3 BPI CAVIN3 CBFB CCDC47 CCL19 CCL2
CCL20 CCN1 CCN2 CCND1 CCR7 CD19 CD70 CD81 CDC42 CDC42SE1 CDH2 CEACAM6 CEACAM8 CEMIP CHD7 CMTM6 CNN2 COCH COL10A1 COL4A2 COL5A1 COL9A3 COMP COTL1 CSTA
CTTN CXCL1 CXCL13 CXCL5 CXCL8 CYP51A1 DCBLD2 DEFA4 DHCR7 DHRS2 DLD DLST DNAJC7 DOCK10 ECT2 EGR1 EIF4G1 EMP3 EPHB2 FADD FADS3 FCN1 FEN1 FERMT2 FKBP14
FPGS FXYD5 G0S2 GATA6 GATAD2A GBP1 GFPT2 GNAS GNE GOLT1B GRK2 HCK HERC5 HERC6 HIRA IER3 IFI30 IFI44 IFI44L IFI6 IFIT1 IFITM3 IKZF1 IL32 IL6
IL6ST IL7R INHBA IRF4 IRF7 ISG15 ITGAM ITGAV KCTD12 KDM2A KDM3A KLF7 KRT17 LAMB1 LAMC2 LAP3 LCN2 LEF1 LEFTY1 LGALS1 LGALS3BP LIPG LMNB1 LOXL2 LRRC59
LTB LTF LYZ MAGEA1 MAGEA12 MAGEA3 MAGEA4 MAGEA6 MAMLD1 MARCKS MEX3D MFSD1 MICB MLXIP MMP7 MMP8 MMP9 MNDA MS4A1 MT2A MX1 MXRA7 MYD88 NAMPT NAT1
NFE2L3 NFKBIA NKX3-1 NOTCH2 NOX1 OAS2 OAS3 OLFM4 PALLD PAN2 PAX5 PDE4A PDIA3 PDZK1IP1 PEA15 PGAM1 PGGHG PHLDA1 PIP PLAT PLAU PLAUR PLEK2 PLPP2 PLXNA1
POLE3 PPP1R2 PRDX2 PRKCD PRPS1 PTGES RAD23B REG1B RELB RHOBTB3 RNASET2 RUNX3 SAMD4A SCAMP4 SCD SCG5 SCO2 SELL SERPINE2 SGK1 SH2B3 SHCBP1 SLC12A2 SLC38A1 SLC6A15
SLC7A5 SLC7A6 SLCO1B3 SNRPA1 SORD SPATS2L SPRY2 SRD5A1 SRP72 STAT1 STK10 STK17A STK38L STUB1 SYNGR2 TACSTD2 TARP TBC1D4 TCL1A TCN1 TFF1 TFPI2 TFRC TGFB1 TGFB2
TGFBI TGM2 TIMP1 TMEM123 TMEM131L TMEM45A TNC TNFAIP2 TNFAIP3 TNFRSF10B TPM4 TRAF3 TUBB6 TYMP UGT8 VCAM1 VCAN VCL WWC1 XAF1 ZFP36L1 ZNHIT6 ZYX

Down-regulated or lower (242):
PFKL, PDGFRA, NDP, STX8, FBXL12, CLEC2B, MTUS1, BDH2, CLU, MAOB, ADRB2, SPARCL1, AQP3, NRGN, PDGFRL, COX7A2, ACOT13, MYCN, MTTP, ABCA8, SIK1, NEDD9, SST, CRABP1, SCGB2A1,
ADGRF5, SLC47A1, RMND1, CXADR, OLFML3, NOP53, DSP, DOCK1, MFAP5, SH3YL1, ADH5, GSTO1, WEE1, NOTCH1, SI, GIMAP4, MN1, CHEK2, MS4A4A, TOX3, MYH11, AMIGO2, PBLD, HOXB2, MTMR11,
TOX, LDB2, DEPP1, PHIP, FKBP1B, SOX13, RGS5, PCK1, GIMAP6, MAPK13, EIF1AY, HS1BP3, ADIRF, SLC26A2, ALDH6A1, SLURP1, MAN2A1, MOSPD1, SIRT5, KDM5D, GK, RGCC, FST, FGG, PFDN5,
INTS9, FABP4, HNMT, GADD45G, PLCB3, PGC, APOM, PECR, TBC1D8, CYB5R1, EPHA4, DNAJA3, PCCB, PUF60, TM4SF20, COL1A2, FGF13, FZD10, CDC25B, REXO2, AKR1C2, COL21A1, FMO5, LYVE1, MAOA,
COBLL1, PSIP1, GLDC, CDH1, A2M, S100A14, ITM2A, MDK, SSR4, LY96, DPP4, RPS4Y1, KRT13, CFH, MAF, GBA3, ACSL5, ECI2, SELENOW, ARL3, COX7A2L, CXCL14, OGT, SFTPA2, NPY1R,
SULT1C2, ST6GALNAC5, LMBRD1, ABCG2, PBX1, KRT6B, TRAPPC2L, SALL2, FLOT1, LAGE3, HPGDS, MAST4, LRRC17, CPS1, SPP1, WDR7, CRYL1, PDE2A, PPP1R3C, CHGA, AKR1C1, NDUFA7, PPL, SFTPB, ANXA13,
AKR1B10, VAMP5, PMVK, EPHX1, B9D1, HSBP1, HOPX, MNAT1, HPGD, CDC20, FCGRT, IGFBP5, IGBP1, NBAS, RNASE1, COLEC12, PMM1, TSPAN7, BEX1, FGF9, HSD17B11, LPAR1, CLIC5, PLN, NANOG,
CADM1, GPNMB, MAP7, ADI1, CLEC3B, DAPK1, MALL, ATP5MC2, IGFBP6, EPCAM, CAMK2N1, RGL1, PLPP3, SERPINI1, LMOD1, AKR1C3, ZSCAN18, MAP2K5, HEXB, GULP1, KCNJ2, ESR1, DCN, ALDH3A2, BEX4,
ADH1B, DLK1, TFPI, FCGBP, NRCAM, PEG3, LIN28A, SCAPER, DDX3Y, MRPS16, FBLN1, PFN2, CALHM2, RALB, CEP70, DMAC2L, ALDH1A1, TPD52L1, ASCL1, LTA4H, FGB, MGST2, CLDN10, HSD17B2, VSIG4,
SLC38A6, IMPA2, EMX2, HMGB3, PCSK5, CD163, MERTK, SELENOP, JCHAIN, RBPMS, GPX3, FIS1, RBKS, RAB25, TXN, AQP1, PPP1R13B
